PTEN KD human GSE7562 sample 1364
Homo sapiens, Enrichr library Gene Perturbations from GEO

Study: GSE7562
Set type: genes differentially expressed after knockdown, knockout, mutation or overexpression of the named gene
Resource: http://www.ncbi.nlm.nih.gov/geo/

Up-regulated or higher (246):
RAB31, RPL29, MED1, SNHG16, MT-ND3, GNAS, DAP3, CXCL3, TCN1, FIS1, GLRX2, PNP, CCN1, ATP6V0B, MT-ND4, PLAU, MAGEA6, CXCL2, TSPAN31, TSTD1, STEAP1, CCL20, DCAF6, SLCO4A1, KRT8,
NFKBIA, NME1, KRT7, BZW2, RPL23A, CERS2, EFHD1, SERPINB4, TMEM45B, NNMT, PI3, RPL22, IARS2, SPRR1B, RPS24, FGB, S100A16, HSPB1, ARL6IP5, EIF3H, H2AC19, SERPINB3, LPCAT1, PDZK1IP1, NFKBIZ,
TSPAN13, G0S2, LACTB2, MRPS24, ATP5MG, CTSA, UFC1, RPL31, MIEN1, ATP1B1, CXCL5, OXA1L, MRPS17, CDKN2A, GNG5, CKMT1A, RPL17, LRATD2, VTCN1, SQOR, PON2, RPL21, S100A6, CRABP2, MSL1,
MYD88, MRPS28, RPL28, S100A8, CT83, CREB3L4, MYC, SLC39A10, RPSA, RPN2, MAGEA3, ELOC, POLD2, PGRMC1, LY96, TMSB10, RNASEK, PRDX1, RPL13A, PEA15, SNHG6, S100A4, JTB, TFRC, NAMPT,
TMEM70, FGG, LOC654342, H1-0, MRPL32, GAS5, NME1-NME2, UCP2, CXCL1, C17orf58, SPCS2P4, RPL4, ALG8, RPS3, IER2, TARP, NBPF15, S100A9, TBK1, EIF4B, CLDN7, MIMS2, MET, RPL13AP6, SELENBP1,
CASC3, RPS4X, P4HB, RPS14P3, TOX3, POLR2J, LDHB, EIF1, RPL3, MT-CO1, CWC15, KRT18, CXCL8, DECR1, RPS25, ERRFI1, SYNGR2, PGM1, ALDH2, PRODH, ERBB2, CXCL6, GAPDH, CRYZ, COXFA4L3,
SFTA2, TPT1, MALAT1, EEF1G, MGLL, SUSD2, CLDN12, HILPDA, CHCHD2, MT-CO2, PTGS2, RPL36A, SSR4, HNRNPA1P10, PMCH, KRT19, S100P, ZFAND1, ARPC1B, UBA52, NT5C3B, NPM1, GNS, NACA, TPD52,
IER3, CALB1, RPL12, ORMDL2, RPS7, LTAP1, CXADR, EIF3CL, XAGE1B, EEF2, NBPF14, DHRS2, AGR2, RPL41, SDCBP, SLC25A6, RPS3A, PIP4K2C, TIMM8B, ZFAS1, PPIA, STOM, RPL14, ACADVL, RPS18,
UBC, RPL7, TAGLN2, MLPH, RPL19, LCN2, S100A7, TXNRD1, SNHG8, PHB2, H19, CDK4, TGFBI, VOPP1, BNIP3, GSTM3, H2BC12, COPS5, TSPAN8, TOMM7, ATOX1, PPT1, RPS27, SEC61G, INHBB,
RPL34, CD63, RPL32, EEF1B2, REEP5, ACAA1, AZGP1, DEFB4A, ATP6V1F, CHI3L2, NBPF9, CAPN2, OS9, BTG3, RPL9, RPS5, PSMD3, EEF1A2, MEST, GABARAP, MGST1

Down-regulated or lower (354):
LY6E, CDKN2C, JPT1, PSMA7, MRPL3, IFITM1, COX6C, KRT5, CIAO2A, RTN4, NIBAN1, GPR87, PLS3, ARPC2, PSMB9, ADIRF, GNG10, MYL9, CDKN3, CAP1, SNX3, HCAR3, PSMA1, KRT6B, DNAJB11,
RAN, PCLAF, IFIT3, PHGDH, PSMD11, FXYD3, CKS1B, HACD2, CTNNAL1, IFI27, PRC1, NAA50, MCM2, NXN, TRMT112, CA2, OASL, HSP90AB1, HLA-F, EGFR, NDUFB4, VDAC3, HSPA1B, PTMAP5, CKS2,
PTTG1, MCM3, FOXQ1, CSDE1, MAD2L1BP, ATP6V1A, PSME2, BAG3, CAV2, COTL1, SKA2, IDH1, FTH1P5, FZD6, ZNF410, GHITM, SEC11A, HSPE1, ARMCX6, IFITM3, RFC4, MT1X, PSMD14, NMB, SET,
ISG15, AXL, CENPW, NMU, FTL, SKP1, AKR1B1, PSMG1, SUMO2, BSG, APOBEC3B, ADM, DLGAP5, LOC728825, UBE2L6, PABPC3, TRIM16, MRPS22, NPC2, MT1HL1, FGFBP1, HMGN1, KRT15, IFITM2, CDC20,
SNRPD3, SERPINH1, TMSB4X, ATXN10, OAT, LASP1, SOD1, B2M, CYC1, SERPINB5, CNN3, GBP1, PDIA6, MORF4L1, SELENOT, NLRP2, PLAC8, IFIT1, NDUFA8, HLA-DRB5, DPM1, BST2, SNAI2, ANP32B, BLCAP,
CHCHD10, MRPS10, HLA-G, STK24, HLA-E, MIR1244-3, SMC4, CTTN, TMED10, KRT17, KRT6A, ADAM10, MMADHC, PGAM1, ID1, RCC2, LOC100505584, PCNA, ATP5MC1, TUBA4A, MRPS18B, ATG3, DKK1, EEF1D, TPM2,
CTSH, HSBP1, ACTG1, PTGES3, AKR1C2, GPX1, IGFBP6, UBE2C, NDC80, MAGEA4, MT1E, DUT, UGT1A10, RAB34, PUF60, RBX1, PRNP, GSTO1, AHSA1, MEA1, CDC26, TUBB6, HMGB2, PSMD2, RPP21,
H4C3, PTDSS1, TCEAL9, PPIB, BCAS2, STOML2, MYL12B, DTX3L, HLA-DRB1, TUBB, MAPK1IP1L, ACTN1, ATP5MK, CNBP, RRP36, ATP5F1C, KPNA2, GINS1, PSMB3, MORF4, EIF2A, HSP90AA1, ATP5MC3, CCNB1, MELK,
LGALS1, SLC7A5, SNRPG, UQCRB, IGFBP7, IL20RB, TNFRSF21, GSTP1, IARS1, ALDH1A3, GPX2, NPTN, IRF2BPL, ERH, FYTTD1, DYNLL1, HMGN2, GLUD1, HAT1, TOMM6, GJB6, FADD, PLK2, UGT1A8, SNRNP40,
HLA-A, KDM1A, EMC4, GMPS, DDOST, NDUFB5, PKM, PSMC3, RPA3, GDI2, HLA-C, IGFBP3, RPL7L1, TOMM5, DYNLT1, TIMMDC1, TXN, HSPA1A, RUVBL1, SLC25A3, PSMB2, LSM7, CREG1, CAT, ASS1,
ECHDC1, ARL6IP1, CLDN1, GCLM, RNASEH2A, PSMC1, CDC123, HMGB1, DSP, GYG1, CPNE1, DEK, HSPA5, ABCF1, PABPC4, HNRNPK, CSTA, PDLIM1, PLK1, TNFSF10, NCOA4, CEP55, CIAO2B, KLHDC3, AK3,
KRT13, KYAT3, PSMB1, CAV1, SETP4, ANXA8, ITGA6, EIF3E, RACGAP1, PIR, PSMC6, PTMA, SCD, MRPL14, SRSF2, ALYREF, NIT2, LY6D, POLR2K, FTH1, HDAC1, CAMK2N1, NDUFA12, UQCRC2, RPL24,
TACSTD2, TPX2, PBK, RPL22L1, NUDT21, KRT81, CMSS1, TMEM14A, MIR4435-2HG, RLIM, THOC3, LAPTM4B, PPFIA1, HLA-B, YWHAZ, UFD1, RPN1, CCND1, SFN, NUSAP1, NMI, KNSTRN, RANBP1, OAZ1, KRT6C,
HOXA9, DCTN3, TIMP1, NRM, UHRF1, S100A2, BEX3, PSMA4, TRMT5, KIF20A, HEXB, PDCD10, F3, SERPINB2, COPRS, MT2A, UBE2S, POLR1C, NET1, AP3S1, ISCA2, RHOD, PFN2, YWHAQ, KARS1,
SLIRP, RRM1, ATP1B3, DNAJA1
